SA-1920080
Homo sapiens, Harmonizome dataset LINCS L1000 CMAP Chemical Perturbation Consensus Signatures

Set type: small molecule perturbation
Association: gene-small molecule associations by differential expression of gene following small molecule perturbation
Measurement: gene expression by L1000 assay

Increased expression (2):
MAP7, COG2

Decreased expression (2):
- NFKB2 (nuclear factor kappa B subunit 2)
- TCEA2 (transcription elongation factor A2)
